Organism: Homo sapiens
Source: Enrichr library LINCS L1000 Chem Pert
Set type: genes differentially expressed after treatment with a drug or compound
Resource: https://clue.io/

Up-regulated or higher (52):
ABR ACTB AFF1 ALDH9A1 ALG12 ASRGL1 ATP9A BAIAP3 BCKDHB CD8B CDC45 COL4A3 DNMT1 DUSP11 ELK1 EPS8 ERG28 EXOSC4 FLT1 GHR GNG11 GRID2 GRK6 ITGB1BP1 ITGB3
KAT7 KDM6A KHDRBS3 KLHL27 MARS1 MNAT1 NOTCH1 NPBWR2 NPR2 PCNX1 PMP22 PMPCA PRY PSMA7 PTBP2 PTK2B RETREG2 SFRP1 TCP11L1 WASHC3 ZKSCAN5 ZSCAN5A ZSWIM1 ZWILCH ZWINT
ZXDB ZXDC

Down-regulated or lower (40):
- AHSA1 (activator of HSP90 ATPase activity 1)
- ALOX5 (arachidonate 5-lipoxygenase)
- ALX3 (ALX homeobox 3)
- APBB2 (amyloid beta precursor protein binding family B member 2)
- ARHGAP15 (Rho GTPase activating protein 15)
- ARHGAP25 (Rho GTPase activating protein 25)
- C2 (complement C2)
- CAPRIN1 (cell cycle associated protein 1)
- CD27 (CD27 molecule)
- CDC23 (cell division cycle 23)
- CDK10 (cyclin dependent kinase 10)
- COPE (coat protein complex I subunit epsilon)
- CRB1 (crumbs cell polarity complex component 1)
- DCAF6 (DDB1 and CUL4 associated factor 6)
- DNAJC22 (DnaJ heat shock protein family (Hsp40) member C22)
- DTNA (dystrobrevin alpha)
- ECEL1 (endothelin converting enzyme like 1)
- EEF1D (eukaryotic translation elongation factor 1 delta)
- EID1 (EP300 interacting inhibitor of differentiation 1)
- EXO5 (exonuclease 5)
- FOXF1 (forkhead box F1)
- GH1 (growth hormone 1)
- GPRC5B (G protein-coupled receptor class C group 5 member B)
- HAVCR1 (hepatitis A virus cellular receptor 1)
- HLA-DMA (major histocompatibility complex, class II, DM alpha)
- HOXA10 (homeobox A10)
- HSP90AA1 (heat shock protein 90 alpha family class A member 1)
- KCNK15 (potassium two pore domain channel subfamily K member 15)
- LAMP5 (lysosome associated membrane protein 5)
- MTERF3 (mitochondrial transcription termination factor 3)
- NCK2 (NCK adaptor protein 2)
- NOP14-AS1 (NOP14 antisense RNA 1)
- PHC1 (polyhomeotic homolog 1)
- QTGAL (queuosine-tRNA galactosyltransferase)
- RAE1 (ribonucleic acid export 1)
- ST7 (suppression of tumorigenicity 7)
- ZNF821 (zinc finger protein 821)
- ZNF83 (zinc finger protein 83)
- ZNF862 (zinc finger protein 862)
- ZNF91 (zinc finger protein 91)

Gene list: CPC005 A375 6H-thioridazine hydrochloride-10.0
